# UAMC00039

Organism: Homo sapiens
Source: Enrichr library Proteomics Drug Atlas 2023
Set type: proteins whose abundance changes after treatment with a compound
Resource: https://www.nature.com/articles/s41587-022-01539-0

Up-regulated or higher (149):
BRD10, TNFAIP1, FTH1, NDFIP1, PHLDB3, CHST12, RNF149, ZNF865, EPDR1, PPT2, CD63, TTYH2, NEDD8, PHF1, ABHD3, PIP, CYP51A1, MSMO1, BHLHA15, LRP10, ACSS2, GINM1, STARD4, MFSD8, FBXO44,
LSS, TLR3, TYRO3, UBQLN4, ITM2C, SQLE, SLC35F6, RNF13, RNF167, LAMA3, RARA, PIK3CD, FADS1, TSPAN6, CALCOCO2, IFNGR1, LDLR, HBA1, FAR1, PCYT1B, SLC26A11, NCOA4, RTN2, NBR1, RNF130,
ZDHHC12, ZNF729, JPT1, TMEM51, SLC38A2, DEF8, RIC1, SCARB1, TROAP, DHCR24, E2F8, CCDC170, HMGCR, ZCCHC24, PAH, SLC38A12, MVD, MVK, PLPP2, ADCY6, S100A2, GJC1, LMBRD1, PIP5K1A, TRAF3IP2,
TAX1BP1, FGFR4, PLEKHA6, CYP4F22, MYZAP, CHCHD4, GRTP1, ATP5F1D, FMNL2, HACD2, ERG28, RPGR, CALU, CRIM1, DHCR7, HNRNPA1, APOB, ACAT2, PIP5K1C, MAST4, MID1IP1, HMGCS1, PGRMC1, CCND3, FAAP24,
LAPTM4A, PDE3B, SCD, IFITM3, MAP1LC3B2, NDFIP2, ANAPC11, SLC25A28, MYH3, BMPR1B, FDFT1, ACACB, LYST, IDI1, ANKRD39, PFKFB1, ICMT, SREBF2, RBPJL, HAS3, TLE1, PRDM4, GSTA1, RAB30, TM7SF3,
ST6GAL1, CLNS1A, ZNF485, PRNP, SDR16C5, SOCS7, TNFRSF1A, NOTCH3, SP100, IFRD1, MAN2C1, PIP4P1, BPTF, SPPL2A, SELENOI, TNFRSF21, KDELR1, N4BP3, SDCBP, FTL, MEST, ZNF696, TMEM192, TSPAN3

Down-regulated or lower (144):
- B4GALNT1 (beta-1,4-N-acetyl-galactosaminyltransferase 1)
- CLCN7 (Cl-/H+ antiporter 7)
- PPT1 (palmitoyl-protein thioesterase 1)
- NCAPH2 (non-SMC condensin II complex subunit H2)
- TMTC2 (transmembrane O-mannosyltransferase targeting cadherins 2)
- ENO1 (enolase 1)
- ZNF451 (zinc finger protein 451)
- DGKE (diacylglycerol kinase epsilon)
- TANGO2 (transport and golgi organization 2 homolog)
- RPL26 (ribosomal protein L26)
- WDFY2 (WD repeat and FYVE domain containing 2)
- ASAH1 (N-acylsphingosine amidohydrolase 1)
- POLQ (DNA polymerase theta)
- CLGN (calmegin)
- KDM8 (lysine demethylase 8 (putative))
- EPHA1 (EPH receptor A1)
- MADD (MAP kinase activating death domain)
- DPP4 (dipeptidyl peptidase 4)
- ACTBL2 (actin beta like 2)
- ABTB2 (ankyrin repeat and BTB domain containing 2)
- DYSF (dysferlin)
- NR1D2 (nuclear receptor subfamily 1 group D member 2)
- YBX3 (Y-box binding protein 3)
- GAPDH (glyceraldehyde-3-phosphate dehydrogenase)
- MBOAT2 (membrane bound glycerophospholipid O-acyltransferase 2)
- RND3 (Rho family GTPase 3)
- RLIM (ring finger protein, LIM domain interacting)
- CDX2 (caudal type homeobox 2)
- SERPINB8 (serpin family B member 8)
- PLIN2 (perilipin 2)
- KLF4 (KLF transcription factor 4)
- ZNF296 (zinc finger protein 296)
- DIPK1A (divergent protein kinase domain 1A)
- STAB1 (stabilin 1)
- FABP6 (fatty acid binding protein 6)
- PTPRB (protein tyrosine phosphatase receptor type B)
- APOBEC3G (apolipoprotein B mRNA editing enzyme catalytic subunit 3G)
- SERPINI1 (serpin family I member 1)
- PBX3 (PBX homeobox 3)
- MTIF3 (mitochondrial translational initiation factor 3)
- MCF2L (MCF.2 cell line derived transforming sequence like)
- ZFP90 (ZFP90 zinc finger protein)
- DNAH2 (dynein axonemal heavy chain 2)
- COL6A2 (collagen type VI alpha 2 chain)
- SRSF4 (serine and arginine rich splicing factor 4)
- WSB2 (WD repeat and SOCS box containing 2)
- PLA2G12A (phospholipase A2 group XIIA)
- TTLL4 (tubulin tyrosine ligase like 4)
- FLNA (filamin A)
- TPGS2 (tubulin polyglutamylase complex subunit 2)
- MAPDA (N6-Methyl-AMP deaminase)
- CFD (complement factor D)
- AMACR (alpha-methylacyl-CoA racemase)
- FRMPD3 (FERM and PDZ domain containing 3)
- ARAP2 (ArfGAP with RhoGAP domain, ankyrin repeat and PH domain 2)
- HTD2 (hydroxyacyl-thioester dehydratase type 2)
- PUM1 (pumilio RNA binding family member 1)
- ZNF57 (zinc finger protein 57)
- HSPA1L (heat shock protein family A (Hsp70) member 1 like)
- HECW2 (HECT, C2 and WW domain containing E3 ubiquitin protein ligase 2)
- MOCS1 (molybdenum cofactor synthesis 1)
- SMIM19 (small integral membrane protein 19)
- YAF2 (YY1 associated factor 2)
- ITGA7 (integrin subunit alpha 7)
- TUFT1 (tuftelin 1)
- JUND (JunD proto-oncogene, AP-1 transcription factor subunit)
- YIPF3 (Yip1 domain family member 3)
- FGD1 (FYVE, RhoGEF and PH domain containing 1)
- MRPL30 (mitochondrial ribosomal protein L30)
- ALG14 (ALG14 UDP-N-acetylglucosaminyltransferase subunit)
- PRPF40B (pre-mRNA processing factor 40B)
- ZNF587B (zinc finger protein 587B)
- ZNF823 (zinc finger protein 823)
- CCDC127 (coiled-coil domain containing 127)
- CACNA2D2 (calcium voltage-gated channel auxiliary subunit alpha2delta 2)
- TRIM23 (tripartite motif containing 23)
- KLF3 (KLF transcription factor 3)
- PLPP3 (phospholipid phosphatase 3)
- TMT1A (thiol methyltransferase 1A)
- SLC16A3 (solute carrier family 16 member 3)
- KDM5B (lysine demethylase 5B)
- JUN (Jun proto-oncogene, AP-1 transcription factor subunit)
- ALG3 (ALG3 alpha-1,3- mannosyltransferase)
- MUC16 (mucin 16, cell surface associated)
- PAQR7 (progestin and adipoQ receptor family member 7)
- SET (SET nuclear proto-oncogene)
- TP73 (tumor protein p73)
- LMOD1 (leiomodin 1)
- SEPTIN4 (septin 4)
- ZNF175 (zinc finger protein 175)
- NRP1 (neuropilin 1)
- LPIN2 (lipin 2)
- CCT6B (chaperonin containing TCP1 subunit 6B)
- TRPM7 (transient receptor potential cation channel subfamily M member 7)
- MED30 (mediator complex subunit 30)
- PSIP1 (PC4 and SRSF1 interacting protein 1)
- RNF126 (ring finger protein 126)
- TESC (tescalcin)
- TIPIN (TIMELESS interacting protein)
- FANCM (FA complementation group M)
- DDX60L (DExD/H-box 60 like)
- BORCS6 (BLOC-1 related complex subunit 6)
- FRK (fyn related Src family tyrosine kinase)
- KMT2B (lysine methyltransferase 2B)
- IMMP2L (inner mitochondrial membrane peptidase subunit 2)
- INVS (inversin)
- LYSMD2 (LysM domain containing 2)
- KLHL29 (kelch like family member 29)
- CDCA3 (cell division cycle associated 3)
- TMEM260 (transmembrane protein 260)
- DPP8 (dipeptidyl peptidase 8)
- MNT (MAX network transcriptional repressor)
- SDHAF4 (succinate dehydrogenase complex assembly factor 4)
- ZC3HAV1 (zinc finger CCCH-type containing, antiviral 1)
- ACTN3 (actinin alpha 3)
- SMIM26 (small integral membrane protein 26)
- TMCO4 (transmembrane and coiled-coil domains 4)
- HFE (homeostatic iron regulator)
- PYGM (glycogen phosphorylase, muscle associated)
- GLI2 (GLI family zinc finger 2)
- MTSS2 (MTSS I-BAR domain containing 2)
- PML (PML nuclear body scaffold)
- FBXO46 (F-box protein 46)
- ANKRD46 (ankyrin repeat domain 46)
- NAAA (N-acylethanolamine acid amidase)
- EPB41L1 (erythrocyte membrane protein band 4.1 like 1)
- SEMA3B (semaphorin 3B)
- ZNF611 (zinc finger protein 611)
- SUMO2 (small ubiquitin like modifier 2)
- CDPF1 (cysteine rich DPF motif domain containing 1)
- TRIM68 (tripartite motif containing 68)
- S100A5 (S100 calcium binding protein A5)
- ZNF766 (zinc finger protein 766)
- ZFHX4 (zinc finger homeobox 4)
- FHIT (fragile histidine triad diadenosine triphosphatase)
- FAM133A (family with sequence similarity 133 member A)
- CYP4V2 (cytochrome P450 family 4 subfamily V member 2)
- CKM (creatine kinase, M-type)
- UNC13A (unc-13 homolog A)
- HSCB (HscB mitochondrial iron-sulfur cluster cochaperone)
- GPANK1 (G-patch domain and ankyrin repeats 1)
- GTF3C6 (general transcription factor IIIC subunit 6)
- CELSR1 (cadherin EGF LAG seven-pass G-type receptor 1)
- VMP1 (vacuole membrane protein 1)
